Set: GSE131320 RuminococcusGnavus 24Hr Hs Islet
Species: Homo sapiens
Database: Enrichr library Diabetes Perturbations GEO 2022
Study: GSE131320
Set type: genes differentially expressed in disease samples or models against controls
Resource: https://appyters.maayanlab.cloud/#/Gene_Expression_T2D_Signatures

Up-regulated or higher (182):
CYP4X1, HLA-DRB5, LGALS9B, ANO2, P2RY14, MSH4, ZPBP2, ACSM1, EPHA4, MGARP, RGPD4, ANKRD34A, PSG3, NPR3, CIMAP2, TRIL, PWP2, PDLIM2, TBC1D3K, GIMAP1-GIMAP5, RGS18, TDRD10, ENHO, CD180, SSTR4,
HOXB13, SCN4B, EPB42, ARRDC4, FAM178B, ACKR5, PCSK9, RSPH10B, BLK, IQCJ-SCHIP1, TMC2, MIOX, KLHDC7A, LGI2, KRTAP2-3, TP53TG3, COL26A1, CLEC3A, LRRC10B, DKK4, ATP12A, MS4A6A, GSTM1, OIT3, MS4A4A,
PLCH2, LY86, SUSD3, MAFA, PLCE1, OTOGL, FAM20A, RBPJL, SLC25A52, P2RY13, SMIM24, CRH, DCST2, PADI3, HLA-DRB3, VSIG8, OCA2, STPG3, INS-IGF2, SCT, CYP4F8, CSF3R, ZNF511-PRAP1, ATP1B2, CHRNA1,
PYROXD2, GPR34, INMT, FCGR3A, TMEFF2, LDLRAD1, CROCC2, CLEC10A, GPR62, CCL15, CLCNKB, CSNK2A3, NXF2, ZNF831, KCNF1, INSRR, NPIPB6, TLR7, P2RX3, CACNG1, CRYBA2, SPINK4, ITLN1, DNASE2B, ATP2B2,
MGP, SPN, SLC16A8, PLD4, NKX2-3, AFM, C4B_2, RGPD5, ITGB7, ZP1, CCR8, SLC6A4, PTGER1, CR1, MNDA, TMIGD3, PARVG, RAB41, FAM47C, PCK1, CLIC3, NHERF4, BHMT, PAX4, TMEM72,
MUC21, TREM2, SIGLEC7, PDZK1, ART4, SYT16, GLP2R, TBC1D3D, FCN3, JAML, LRIT2, ASPN, RNASE6, APOC1, CHAD, CD244, PLPPR4, F13A1, F8A3, CALHM3, CSTL1, ESPNL, HMGCS2, DOK2, NPIPA8,
GDPD2, CD1D, TRPM5, TBC1D3H, TMEFF1, PABPC1L2A, CORO7-PAM16, DNAI2, PSG8, RND2, OXGR1, SPHKAP, IL9R, SYNDIG1L, HRC, LSP1, MRLN, ADORA3, PLCB2, TH, MMEL1, ANKRD23, IQSEC3, PHOSPHO1, ADGRL3,
ADGRG2, RIMBP3B, CHRM2, SFTPC, GMNC, GPR42, SEC14L3

Down-regulated or lower (212):
ACTG2, ADGRE1, ADM, AMBN, ANKRD33, AQP9, ARRDC3, ASB2, BAALC, BATF3, BIRC3, BPIFA1, C2CD4A, C2CD4B, CA8, CASP5, CCL1, CCL19, CCL20, CCL3, CCL3L3, CCL4, CCL4L2, CCL5, CCL8,
CD48, CD69, CD80, CD83, CDH19, CEBPD, CFHR3, CHST4, CLEC4E, CP, CPXM1, CR1L, CREG2, CRHR1, CSF1, CSF2, CSF3, CXCL1, CXCL10, CXCL2, CXCL3, CXCL5, CXCL6, CXCL8, CYP7A1,
DDIT4L, DDX3Y, DEFB4A, DEFB4B, DES, DMBT1, DNTT, EBI3, EIF1AY, EMP3, EN2, ENTHD1, EXOC3L4, FCRLA, FDCSP, FEZ1, FFAR2, FGA, FGB, FGG, FGL1, GBP3, GFRA3, GPR84, GSTT1,
HAMP, HCAR3, HILPDA, HLA-DRB4, HMOX1, HPX, HS3ST1, HSPA6, ICAM1, ICAM4, IDO1, IER3, IL17C, IL17RB, IL18BP, IL19, IL1A, IL1B, IL20, IL23A, IL24, IL2RA, IL33, IL36G, IL4I1,
IL6, IL7, IL7R, IZUMO4, JAK3, JUNB, KCNA2, KDM5D, KMO, KRT40, LBP, LDHAL6A, LIF, LILRA3, LRP4, LTB, MAP3K8, MEPE, MFSD2A, MMP10, MMP12, MMP3, MMP8, MMP9, MROH5,
MT1E, MT1F, MT1X, MT2A, MTNR1A, NAMPT, NCCRP1, NDP, NETO1, NEURL3, NFAM1, NFKB2, NFKBIA, NFKBIZ, NGFR, NIPAL4, NLGN4Y, NPBWR1, ORM1, OSM, OXTR, PAEP, PAPPA, PDPN, PI3,
PLA2G4C, PMP2, POU2F2, POU5F1, PPBP, PRODH, PTAFR, PTGS2, PTX3, RAD21L1, RELB, RHCG, RPS4Y1, S100A1, S100A8, S100A9, SAA1, SAA2, SAA2-SAA4, SELE, SERPINB3, SERPINB4, SERPINB7, SLAMF1, SLAMF7,
SLC26A4, SLC30A2, SLC39A14, SLC5A5, SLC6A14, SNPH, SOCS1, SOD2, SOX2, SPRR2A, SPTA1, STX11, SUN3, TAAR1, TACR1, TEX29, TNF, TNFAIP3, TNFRSF18, TNFSF15, TNFSF18, TNIP3, TREM1, TRIM15, TRIM63,
TRIM67, TSLP, TUBA4B, UCN2, USP9Y, UTY, VNN1, VWCE, WNT2, WNT6, ZC3H12A, ZFY
